Set: LJP006 HT29 24H-NVP-TAE684-0.37
Species: Homo sapiens
Database: Enrichr library LINCS L1000 Chem Pert
Set type: genes differentially expressed after treatment with a drug or compound
Resource: https://clue.io/

Up-regulated or higher (123):
ABLIM1, ACKR3, ADIRF, AKR1C1, AKR1C2, AKR1C3, ALDH2, AMACR, ANXA4, AOC1, APOLD1, ATP6V1D, ATP9A, BAZ2B, BCL6, BNIP3L, BTG1, CCDC92, CCNG2, CD24, CD44, CD55, CDIPT, CPNE1, CRISP3,
CTDSP2, CTNNA1, DAB2, DEPP1, DUSP1, DUSP22, DYNLRB1, DYNLT3, EFNA1, ERBB2, ERBB3, F13A1, FABP4, FOXO4, GAB2, GABARAP, GNB5, GPX3, GPX4, GRN, GSN, HBP1, HDAC6, HLA-E, HPGD,
HSD17B11, IFI27, IGBP1, IRS2, ISG15, JUP, KLHL24, KRT18, KRT7, LAMP1, MACF1, MAGEA12, MAGEA3, MAGEA6, MAGED2, MAP1LC3B, MFAP5, MGP, MSLN, MVP, MXI1, MYO5C, NDRG1, NIPSNAP1, NUPR1,
ORAI3, PBXIP1, PCK1, PIK3IP1, PINK1, PLEKHA5, PRKCZ, PRSS8, PRUNE2, RALGDS, RAP1GAP, RETREG1, RETREG2, RRAGC, SCNN1A, SELENOP, SERF2, SERPINB1, SFXN3, SLPI, SOX4, SPATA20, SPINK1, SPINT1, SPTBN1,
SQSTM1, STXBP1, STXBP2, SULT1A1, SULT1A2, SYT17, TACSTD2, TCF4, TMC5, TNFSF10, TP53I3, TPM1, TPP1, TRIM8, TSPAN8, TST, TUBA1A, VAT1, WDR45, WDTC1, WIPI1, YPEL5, ZDHHC11

Down-regulated or lower (109):
DNAJC9 HLA-DQB1 NIBAN1 CDC6 TOP2A NCAPD3 RFC2 HSPA14 CPB1 MYLK EZH2 ADM MCM10 GTPBP8 WNT5A FSCN1 ENDOD1 CDK1 YKT6 PDSS1 COL6A2 FOSL1 UBE2C PLTP MYCBP
P2RX5 CHORDC1 PRKAR2B BIRC5 CSTA BOP1 FGFR2 VRK1 AURKA RRM2 PRC1 HSPA6 PTS MAD2L1 ANP32E PBK MCM5 LTF DLGAP5 CCNA2 HMGB2 NUSAP1 PCLAF EPB41L2 SERPINE2
H2AX CCNF GINS2 PCNA CENPU RFC3 MCM6 CKS2 PSAT1 TNC DTL SNRPB POLE2 SRM ODC1 NELL2 GINS1 LIG1 ABCE1 KIF18B ARPP19 MCM2 HLA-DQA1 TK1 EREG
TIPIN MELK LMNB2 MMP12 CXCL8 RDX CDC20 LSM6 FEN1 DDX10 MCM4 GRWD1 EFEMP1 TRIP13 USP13 TMEM158 CDC25A PNP PHLDA1 TFRC GAL MYBL2 CHEK2 AGPAT5 NME1
HPRT1 CCND2 TMPO CTNNAL1 ZWINT CSE1L MMP9 RRM1 SUV39H1
